MSI1
Homo sapiens, Harmonizome dataset LINCS L1000 CMAP CRISPR Knockout Consensus Signatures

musashi RNA-binding protein 1. This gene encodes a protein containing two conserved tandem RNA recognition motifs. Similar proteins in other species function as RNA-binding proteins and play central roles in posttranscriptional gene regulation. Expression of this gene has been correlated with the grade of the malignancy and proliferative activity in gliomas and melanomas. A pseudogene for this gene is located on chromosome 11q13. [provided by RefSeq, Jul 2008] (NCBI Entrez Gene Database, 4440)

Link: https://ncbi.nlm.nih.gov/gene/4440
Set type: gene perturbation
Association: gene-gene associations by differential expression of gene A following perturbation of gene B
Measurement: gene expression by L1000 assay

Increased expression (250):
NUSAP1, VCAM1, MAP7, TMEM158, HBB, ZDHHC6, SPRED2, PRKD3, ZBTB18, BGN, TNS3, DNAJA3, SCD, SDC1, FGFR3, SUB1, TMEM38B, MAD2L1, SLC37A4, CHN1, NNMT, ANP32E, FASN, NR2F1, PRC1,
DDAH1, THAP12, PRKACB, DCK, NEK2, DACH1, CXCL9, SCRG1, INSIG1, ADARB1, TIMP3, ID1, CDC7, XPO7, GLO1, HMGB1, DCXR, MYBL1, SLC25A15, KIF20A, GUCY1A1, HMGB3, RPA3, CHI3L1, LTF,
POLE2, SLC27A2, PRDX2, ANGEL2, DLGAP5, SULF1, ELOVL6, ACSL5, LBR, PDE4B, ASPN, TOP2A, ITGAE, RACGAP1, KIF18B, TNC, TXNDC9, OIP5, NUCKS1, DNASE1L3, CCNF, RXRA, TMSB15A, CPA3, AQP3,
TSPAN7, PON3, FEN1, CNN3, RFC5, PXMP2, FOXM1, GNG10, RAB13, CXCL13, CKAP2, CBX3, PRPF4, ARHGEF12, ADD3, RCN2, RAPSN, CROCCP2, CCNB1, IGFBP1, ACO1, OLFM4, ASF1A, KLHDC2, BMI1,
CIT, PPP2R5C, IL13RA2, PSD3, CDKN3, CDK1, COPS7A, LANCL1, TMX1, TRMT5, CBR4, UNG, AURKA, LGR5, CCL19, NQO2, HS2ST1, SLC14A1, NDC80, GPSM2, SERPINB5, TK1, LMNB1, NETO2, DOCK4,
MCM5, GET1, MAP3K5, PAFAH1B1, IDH2, PRIM1, KIF15, PTP4A2, MIOS, MCTP2, DHFR, FABP1, GGCT, MCM6, CHD1L, IL27RA, HMGB2, NPR3, TARDBP, ADGRF5, HSPA13, DUT, ZBED5, ZMYM1, CEMIP,
AKR7A2, VBP1, RAD51AP1, PTGS2, MN1, LUM, DBF4, TARP, NSMF, HMGN4, ALDH1B1, CHEK2, DEPDC1, RBBP8, MDC1, CDKN1B, NOTCH2, SLC6A8, LPAR1, SKP2, NDNF, KIF11, MMP9, SRP9, CLEC10A,
GCLC, DSCC1, SSX2IP, ABCC4, PRKDC, SNAI2, RMI1, CCL18, USP1, LSM6, MFAP2, COMMD8, METRN, GGH, CPS1, PPP3CB, CD1E, NSL1, H1-0, TSFM, ARG1, GGA1, PPA2, CYP2A6, KRT5,
MEX3D, TRAF5, LEPR, FANCI, RAD21, CHST2, EML4, NDRG2, HADHA, CXCL14, NDUFB6, MGAT2, IPO9, S100A2, DHCR7, NBL1, PHTF2, PRR16, PDE2A, PAXBP1, BIRC5, PHACTR2, NMU, FCER1A, CTSK,
SMC2, CP, MMP12, NEIL3, TMA16, IDO1, FBXO3, ATF1, KIF4A, GINS1, SYNM, CHI3L2, MPHOSPH9, USP7, TXLNA, PLA2G4A, FRZB, DUSP2, COMP, SLC20A1, RPS6KC1, KCNS3, ZHX2, HGSNAT, TBL1XR1

Decreased expression (250):
SSBP2, IFI27, MVP, CHAC1, ATF3, DEFB1, MX1, PEG3, SERPINB2, ISG15, SCGB2A1, VLDLR, FLRT3, STXBP2, GPRC5A, CDKN1A, SYNGR3, AKAP12, CRYAB, MGLL, IFIT1, S100A9, RAB11FIP1, LCN2, LGALS3BP,
ANXA1, PLIN3, HMOX1, S100P, OXTR, S100A11, POLDIP2, TICAM1, PPP1R15A, SERPINA5, COG7, HSPA6, PLBD1, KLK11, IFI44L, ZMAT3, BTG2, MT1H, MT2A, CXCL8, TFPI2, DHRS2, SLPI, MT1G, ALDH1A1,
KRT7, ATP6V1D, MT1X, ANXA3, NEU1, MX2, MT1HL1, GSTP1, CCNA1, APOD, DDIT3, FHL2, EPS8L1, IFIT3, TMBIM1, PDZK1IP1, MUC16, TCTA, INAVA, ASRGL1, AHNAK2, SPATS2L, SERPINB1, CTSG, SCGB1D2,
SEMA3B, MAL, RPS4Y1, CLEC11A, HSPB1, BIK, RPS27L, LRRFIP1, TRIM22, KLF4, GULP1, OAS1, CYP1A1, TSPAN1, DNAJB2, MT1E, MT1F, ERAP2, DDX11, CLTB, CNTN1, AMDHD2, PBX3, KLF6, LAMA2,
IER5, GCNT3, TNFSF10, H2AC6, TP53I3, PMAIP1, RBM47, DHRS9, CYP4B1, ZYX, SP100, PLAAT3, PSAP, NUDT9, QPRT, EGR1, ADAM10, TESC, POLR2D, CD55, TSPAN8, CYB5R1, PRKCD, MUC4, COBL,
RNASET2, ECM1, RRAD, CCN2, SFRP1, TNFRSF12A, MYRF, SCGB2A2, IGF2BP3, SLC2A3, COL15A1, NPIPB3, F2RL1, RIPK2, SYBU, ZNF185, UCHL1, OSR2, HSPA2, PEG10, SAT1, ANXA2P2, SYT1, PHLDA3, RBMS1,
CTSC, MUC5AC, RRAGC, LAT2, TENT5A, HERPUD1, FABP5, IRF1, CD14, MKNK2, TNFRSF10B, SPINK1, TPM4, STC1, AEN, KLK10, BST2, TFF3, RETREG1, MAP1LC3B, C3orf52, PRSS8, SOX17, RASSF2, HK2,
NCF2, BEX4, CTSA, SCNN1A, EYA2, GSN, IFI6, GAB2, ITGAM, MYOF, GPC3, ZDHHC7, LEPROT, CAPG, FLNA, SLC6A14, SST, CAV2, ABCA8, MLPH, RHCG, GDPD3, KRT23, PRSS23, HBEGF,
MYL9, RRAGD, ALDH3B1, ANK2, ABHD11, ELF3, AMOTL2, DLK1, ZFP36, ITIH5, C5AR1, TNNC1, ZNF706, CALB1, VAMP8, NUPR1, CLDN7, OLFML3, DUSP1, KCTD12, ITM2A, BEX1, OPHN1, AFF1, ARMCX2,
SASH1, SRPX, STXBP6, SRPX2, UCP2, FOXD1, H1-2, SULT1A1, WLS, GPSM3, IRF7, CITED2, BLVRB, ELOVL1, OAS3, PLAUR, MISP, CEACAM6, NADSYN1, LAMC2, NFKBIA, RND1, CRK, GM2A, BLNK
